BRD-A15931911_BUCLADESINE_HCC515_6.0_h_10.0_um
Homo sapiens, Harmonizome dataset LINCS L1000 CMAP Signatures of Differentially Expressed Genes for Small Molecules

Set type: small molecule perturbation
Association: gene-small molecule associations by differential expression of gene following small molecule perturbation
Measurement: gene expression by L1000 assay

Increased expression (51):
- 1060P11.3
- ACSL1 (acyl-CoA synthetase long chain family member 1)
- ADH1B (alcohol dehydrogenase 1B (class I), beta polypeptide)
- AQP1 (aquaporin 1 (Colton blood group))
- CD24 (CD24 molecule)
- CD36 (CD36 molecule (CD36 blood group))
- CD74 (CD74 molecule)
- CLU (clusterin)
- COL1A1 (collagen type I alpha 1 chain)
- COL5A1 (collagen type V alpha 1 chain)
- CPM (carboxypeptidase M)
- EEF1AKMT3 (EEF1A lysine methyltransferase 3)
- EFHC2 (EF-hand domain containing 2)
- EFS (embryonal Fyn-associated substrate)
- FAM30A (family with sequence similarity 30 member A)
- FGB (fibrinogen beta chain)
- FOXO1 (forkhead box O1)
- GAGE3
- GATA3 (GATA binding protein 3)
- GSTA1 (glutathione S-transferase alpha 1)
- GULP1 (GULP PTB domain containing engulfment adaptor 1)
- HLA-DRB1 (major histocompatibility complex, class II, DR beta 1)
- IGFBP5 (insulin like growth factor binding protein 5)
- ITM2A (integral membrane protein 2A)
- LPIN2 (lipin 2)
- MAGEA12 (MAGE family member A12)
- MAGEA3 (MAGE family member A3)
- MAGEA6 (MAGE family member A6)
- PEG3 (paternally expressed 3)
- PLTP (phospholipid transfer protein)
- RGS1 (regulator of G protein signaling 1)
- SERPING1 (serpin family G member 1)
- SFRP1 (secreted frizzled related protein 1)
- SH2D1A (SH2 domain containing 1A)
- TARP (TCR gamma alternate reading frame protein)
- TCF4 (transcription factor 4)
- TDO2 (tryptophan 2,3-dioxygenase)
- TFAP2B (transcription factor AP-2 beta)
- THBS1 (thrombospondin 1)
- TMEM47 (transmembrane protein 47)
- TNS1 (tensin 1)
- TPD52L1 (TPD52 like 1)
- TRPS1 (transcriptional repressor GATA binding 1)
- TWIST1 (twist family bHLH transcription factor 1)
- TXNIP (thioredoxin interacting protein)
- UGT2B28 (UDP glucuronosyltransferase family 2 member B28)
- UPK1B (uroplakin 1B)
- VCAN (versican)
- ZNF331 (zinc finger protein 331)
- ZNF432 (zinc finger protein 432)
- ZSCAN18 (zinc finger and SCAN domain containing 18)

Decreased expression (119):
ABCC3, ADH5, ADORA2B, AK2, ANXA3, APEX1, ASNS, ATF5, BAG3, C2CD5, CANT1, CCL2, CD320, CD47, CD58, CDC25B, CDC42, CDCA4, CDKN3, CEP15, CIAPIN1, CLDN3, CLTB, CNDP2, COG2,
COTL1, CSRP1, CSRP2, DCK, DERA, DPYSL2, DUSP3, EFHD2, EIF5, EMC8, ENO1, EPN2, EXT1, FABP5, FBXO21, FN1, GPRC5A, GRB7, GSTZ1, H2BC12, HAT1, HSD17B11, HSPA1A, ID3, IFI27,
IFRD2, ISG15, ITGA6, KDM3A, KPNA2, KRAS, KRT8, LAP3, LGALS1, LMO3, LOXL2, LYPLA1, MAPK13, MTRR, MTX2, MYO1B, NOP16, NPTX2, NRIP1, PAM, PAWR, PDZK1IP1, PHLDA2, PIN1, PLAT,
PNMA2, PON2, PPP2R5E, PPT1, PROM1, PRPF40A, PSMB8, PTTG1, PWP1, PXDN, RAB5C, RHOB, RNH1, RPA3, RPIA, S100A10, SAMD4A, SCD, SEL1L3, SLC12A2, SLC25A13, SLC75A1, SMAD3, SOX9, SPR,
SPRY2, TGFBI, TIMM9, TM4SF1, TOM1L1, TPBG, TRAPPC3, TRIM14, TRIP6, TUBB6, UBE2S, UFM1, VAT1, WARS1, WWC1, YBX3, YTHDF1, YY1, ZC3H15
